Organism: Homo sapiens
Source: Enrichr library Proteomics Drug Atlas 2023
Set type: proteins whose abundance changes after treatment with a compound
Resource: https://www.nature.com/articles/s41587-022-01539-0

Up-regulated or higher (149):
YAP1, IFT22, BNIP2, GRID1, TSPAN9, H2AZ1, INTS5, RALGPS2, TANGO2, NUCKS1, ABHD5, RPS19BP1, SERPINC1, TAF12, RNF181, DST, RETREG2, RNF139, UBE2E2, RASSF5, FGF2, DDAH2, GAB1, CCDC43, CLTA,
AMDHD2, TNNC2, ITGB5, COA7, SETD9, FN1, NOL3, CGNL1, CYBRD1, SLC16A7, CEP57, CD320, IFIH1, PRKCZ, FGFR1OP2, ZNF124, HYLS1, EXT1, SSH1, VWDE, MLLT6, LGALS1, TMEM248, SAAL1, GLB1L2,
RPL36AL, SGMS1, RPS23, HSPA8, PSMB9, CPTP, ZNF408, OPHN1, MYL3, F13A1, PPP1R3D, GID8, CDX2, DOHH, GAPDH, MAN2C1, RPE, BIRC5, RNASEH2C, GPATCH2L, ZNF174, TYRO3, MRC2, FEZ2, CCDC32,
LRFN3, AKT1S1, SON, NFKBIE, MLLT3, TRMO, EWSR1, AP5S1, ZNF580, ZYG11B, PLEKHN1, ABCA3, CKS2, GTF3C6, ZNF121, AUNIP, NDRG2, ZFP64, RCOR1, PAIP2, FBXO41, STK33, CPOX, FBXW2, PIH1D1,
CAB39L, TMEM181, ZNF646, PISD, ISCA2, ANAPC16, STXBP6, CHTF8, SLC4A11, CDA, UQCR10, ZBTB1, NMI, TMEM219, HSPG2, MAGEA12, ASF1B, FIG4, BORCS5, SAT2, PJA1, RFLNB, CCDC170, SLC35C1, ARAP2,
RANBP10, CELSR3, BCAS2, UHMK1, SORBS1, CEBPZOS, ADIRF, GINS4, CHST3, SRCIN1, ETAA1, PDZD11, ERVMER34-1, ZNF618, FZD1, TIGD5, RAD51, ACSM3, NEK4, FBLIM1, UBE2L6, RAD17, YPEL5, RABEP2

Down-regulated or lower (147):
- ADCY9 (adenylate cyclase 9)
- ADGRL1 (adhesion G protein-coupled receptor L1)
- AFG1L (AFG1 like ATPase)
- ALS2CL (ALS2 C-terminal like)
- AP1S2 (adaptor related protein complex 1 subunit sigma 2)
- ARRDC1 (arrestin domain containing 1)
- ATE1 (arginyltransferase 1)
- ATP9B (ATPase phospholipid transporting 9B)
- C1QTNF3 (C1q and TNF related 3)
- CAMKK1 (calcium/calmodulin dependent protein kinase kinase 1)
- CASP10 (caspase 10)
- CCNA1 (cyclin A1)
- CCNDBP1 (cyclin D1 binding protein 1)
- CCNI (cyclin I)
- CCPG1 (cell cycle progression 1)
- CDK10 (cyclin dependent kinase 10)
- CDK14 (cyclin dependent kinase 14)
- CEBPA (CCAAT enhancer binding protein alpha)
- CHST12 (carbohydrate sulfotransferase 12)
- CLDND1 (claudin domain containing 1)
- CLN8 (CLN8 transmembrane ER and ERGIC protein)
- CNIH4 (cornichon family member 4)
- COL14A1 (collagen type XIV alpha 1 chain)
- COL6A6 (collagen type VI alpha 6 chain)
- COL7A1 (collagen type VII alpha 1 chain)
- CRIM1 (cysteine rich transmembrane BMP regulator 1)
- CSNK1G3 (casein kinase 1 gamma 3)
- CTSA (cathepsin A)
- CUL7 (cullin 7)
- CYB5R1 (cytochrome b5 reductase 1)
- DCHS1 (dachsous cadherin-related 1)
- DCHS2 (dachsous cadherin-related 2)
- DNAH12 (dynein axonemal heavy chain 12)
- DPP4 (dipeptidyl peptidase 4)
- E2F7 (E2F transcription factor 7)
- ENO1 (enolase 1)
- ENTPD7 (ectonucleoside triphosphate diphosphohydrolase 7)
- EPB41L4B (erythrocyte membrane protein band 4.1 like 4B)
- EPM2AIP1 (EPM2A interacting protein 1)
- F3 (coagulation factor III, tissue factor)
- FADS1 (fatty acid desaturase 1)
- FBXO17 (F-box protein 17)
- FDFT1 (farnesyl-diphosphate farnesyltransferase 1)
- FMNL1 (formin like 1)
- FOSL1 (FOS like 1, AP-1 transcription factor subunit)
- FRS2 (fibroblast growth factor receptor substrate 2)
- G2E3 (G2/M-phase specific E3 ubiquitin protein ligase)
- GGT1 (gamma-glutamyltransferase 1)
- GUCD1 (guanylyl cyclase domain containing 1)
- HACE1 (HECT domain and ankyrin repeat containing E3 ubiquitin protein ligase 1)
- HGFAC (HGF activator)
- HPS1 (HPS1 biogenesis of lysosomal organelles complex 3 subunit 1)
- ICAM5 (intercellular adhesion molecule 5)
- IGFBP5 (insulin like growth factor binding protein 5)
- IQGAP2 (IQ motif containing GTPase activating protein 2)
- KALRN (kalirin RhoGEF kinase)
- KBTBD8 (kelch repeat and BTB domain containing 8)
- KCNK5 (potassium two pore domain channel subfamily K member 5)
- KDM6B (lysine demethylase 6B)
- KLHL2 (kelch like family member 2)
- LAPTM4A (lysosomal protein transmembrane 4 alpha)
- LATS2 (large tumor suppressor kinase 2)
- LETMD1 (LETM1 domain containing 1)
- LRRC28 (leucine rich repeat containing 28)
- LRRIQ1 (leucine rich repeats and IQ motif containing 1)
- LRRK1 (leucine rich repeat kinase 1)
- LYPD3 (LY6/PLAUR domain containing 3)
- LYST (lysosomal trafficking regulator)
- LZTS1 (leucine zipper tumor suppressor 1)
- MARS2 (methionyl-tRNA synthetase 2, mitochondrial)
- MATR3 (matrin 3)
- MEST (mesoderm specific transcript)
- MFHAS1 (multifunctional ROCO family signaling regulator 1)
- MOCS1 (molybdenum cofactor synthesis 1)
- MSMO1 (methylsterol monooxygenase 1)
- MYDGF (myeloid derived growth factor)
- MYH6 (myosin heavy chain 6)
- NDFIP1 (Nedd4 family interacting protein 1)
- NDFIP2 (Nedd4 family interacting protein 2)
- NHSL1 (NHS like 1)
- NOCT (nocturnin)
- NOTCH3 (notch receptor 3)
- NR1H2 (nuclear receptor subfamily 1 group H member 2)
- NRM (nurim)
- PCSK9 (proprotein convertase subtilisin/kexin type 9)
- PDE9A (phosphodiesterase 9A)
- PEX7 (peroxisomal biogenesis factor 7)
- PIEZO2 (piezo type mechanosensitive ion channel component 2)
- PIK3CD (phosphatidylinositol-4,5-bisphosphate 3-kinase catalytic subunit delta)
- PLPP6 (phospholipid phosphatase 6)
- PLXNA3 (plexin A3)
- POLE3 (DNA polymerase epsilon 3, accessory subunit)
- POLG (DNA polymerase gamma, catalytic subunit)
- PPCDC (phosphopantothenoylcysteine decarboxylase)
- PRELID1 (PRELI domain containing 1)
- PRIMPOL (primase and DNA directed polymerase)
- PRKD3 (protein kinase D3)
- PRMT8 (protein arginine methyltransferase 8)
- PROSER1 (proline and serine rich 1)
- PTBP1 (polypyrimidine tract binding protein 1)
- RAB27B (RAB27B, member RAS oncogene family)
- RAB5IF (RAB5 interacting factor)
- RAET1G (retinoic acid early transcript 1G)
- RELT (RELT TNF receptor)
- RLIM (ring finger protein, LIM domain interacting)
- RNF115 (ring finger protein 115)
- S100A10 (S100 calcium binding protein A10)
- SBSN (suprabasin)
- SCNM1 (sodium channel modifier 1)
- SDC4 (syndecan 4)
- SEMA3B (semaphorin 3B)
- SERINC3 (serine incorporator 3)
- SERPINE1 (serpin family E member 1)
- SH3RF2 (SH3 domain containing ring finger 2)
- SLC25A21 (solute carrier family 25 member 21)
- SLC25A29 (solute carrier family 25 member 29)
- SLC35A4 (solute carrier family 35 member A4)
- SLC38A5 (solute carrier family 38 member 5)
- SLC5A3 (solute carrier family 5 member 3)
- SREBF2 (sterol regulatory element binding transcription factor 2)
- SYVN1 (synoviolin 1)
- TFR2 (transferrin receptor 2)
- TIMP1 (TIMP metallopeptidase inhibitor 1)
- TINAGL1 (tubulointerstitial nephritis antigen like 1)
- TLE4 (TLE family member 4, transcriptional corepressor)
- TLR3 (toll like receptor 3)
- TMCC1 (transmembrane and coiled-coil domain family 1)
- TMEM128 (transmembrane protein 128)
- TPBG (trophoblast glycoprotein)
- TRADD (TNFRSF1A associated via death domain)
- TRHDE (thyrotropin releasing hormone degrading enzyme)
- TSPAN15 (tetraspanin 15)
- TSPAN5 (tetraspanin 5)
- TTC7A (tetratricopeptide repeat domain 7A)
- TXNDC16 (thioredoxin domain containing 16)
- UNKL (unk like zinc finger)
- USP53 (ubiquitin specific peptidase 53)
- VSIR (V-set immunoregulatory receptor)
- WDFY2 (WD repeat and FYVE domain containing 2)
- WSB1 (WD repeat and SOCS box containing 1)
- ZFP36 (ZFP36 zinc finger CCCH-type)
- ZFYVE1 (zinc finger FYVE-type containing 1)
- ZFYVE28 (zinc finger FYVE-type containing 28)
- ZNF280B (zinc finger protein 280B)
- ZNF35 (zinc finger protein 35)
- ZNF440 (zinc finger protein 440)
- ZNF672 (zinc finger protein 672)

Gene set: Tadalafil
